Gene set: Niclosamide (olamine)_J82
Species: Homo sapiens
Database: Harmonizome dataset Tahoe Therapeutics Tahoe 100M Perturbation Atlas
Description: Niclosamide (olamine) perturbation in J82 cell line (Tahoe Therapeutics)
Set type: drug perturbation
Association: gene-drug perturbation associations by differential expression of gene following drug perturbation
Measurement: gene expression by RNA-seq

Increased expression (100):
FTH1, TRIO, HLA-C, FLNA, KRT18, LOC112694756, FLNB, SOD2, COL5A1, RPLP2, INTS6, HLA-A, MYH9, CALR, HLA-E, EEF2, MT2A, PLEC, HSP90AB1, RPL21, TMSB10, RPL12, L1CAM, PHACTR1, VEGFA,
TLE4, RPL13A, RPL35, DTNA, SPOCK1, P4HB, ZSWIM6, NAV2, PPP1R15A, SLIT2, STC2, SDK1, NCOR2, PDIA4, RPS12, YBX1, PFKFB3, SHB, SAMD4A, SLCO4A1, PFKFB4, IFI6, RPL11, RPS3, GBE1,
RPS17, ITPR1, COL7A1, SLC2A3, FTL, ATXN1, GNPDA1, RPS6, PIEZO1, RPL37A, SEPTIN9, TNS3, ABTB2, IRS2, KRT8, EGFR, EEF1D, GPRC5A, IFITM3, KCNMA1, HERC4, SLC7A5, FOSL1, LRRFIP1, DENND1A,
CEP250, HIVEP2, ADAM32, RPS19, RPL36, HNRNPH1, ZMIZ1, ITPR3, WSB1, DIPK2A, RPS20, SLC2A1, ZHX2, CTBP2, OGA, HLA-B, RAD23B, AFF3, PLIN2, FBXO42, AGAP1, CTIF, CTSD, UBE2O, RPL8

Decreased expression (100):
SERPINE1 CD44 PLOD2 TXNRD1 EXT1 LDHA ABI3BP PHLDB2 ENO1 FN1 HSPA5 ARFGEF2 NAMPT ETS1 MARCKS KPNB1 GAPDH DCBLD2 ERBIN IL6ST DEK PGK1 HEG1 NIPBL CAVIN1
OSMR CUL4B ANXA2 RAD21 ITGB1 CSE1L UGCG NUCKS1 B2M CANX CENPF CCND1 TMSB4X ZNF432 UBE2V1 ASPM GOLGB1 HSP90B1 YWHAB EIF4G2 PALM2AKAP2 ASPH HNRNPU ACTR2 STAU1
MKI67 CALM1 HIF1A PDIA3 SENP5 POTEF ELL2 DIAPH3 POSTN CAPRIN1 ACTG1 HSPD1 VIM RAI14 SMURF2 STAT1 PPME1 PSIP1 IPO7 PODXL ZBTB20 TPT1 ITCH ATAD2 ARL6IP1
CLTC GOLT1B NEK7 TPX2 TOP2A PRKDC PARP14 PTBP3 PTPN1 CALM2 SMARCC1 SMC5 SLC25A36 SSR1 TARS1 PRRC2C GNB1 CD59 MYL12B ACTR3 TBL1XR1 TPM1 RPL35A YWHAZ IQGAP1
